# CPC012 VCAP 6H-wortmannin-10.0

Organism: Homo sapiens
Source: Enrichr library LINCS L1000 Chem Pert
Set type: genes differentially expressed after treatment with a drug or compound
Resource: https://clue.io/

Up-regulated or higher (17):
- AGK (acylglycerol kinase)
- AKT1 (AKT serine/threonine kinase 1)
- APIP (APAF1 interacting protein)
- ARID5B (AT-rich interaction domain 5B)
- ARRB2 (arrestin beta 2)
- ASMT (acetylserotonin O-methyltransferase)
- BABAM2 (BRISC and BRCA1 A complex member 2)
- CRIPT (CXXC repeat containing interactor of PDZ3 domain)
- FAM120A (family with sequence similarity 120 member A)
- GABRA4 (gamma-aminobutyric acid type A receptor subunit alpha4)
- IL13RA1 (interleukin 13 receptor subunit alpha 1)
- KCNK1 (potassium two pore domain channel subfamily K member 1)
- LOXL1 (lysyl oxidase like 1)
- SKIC2 (SKI2 subunit of superkiller complex)
- STX1A (syntaxin 1A)
- SYK (spleen associated tyrosine kinase)
- XBP1 (X-box binding protein 1)

Down-regulated or lower (24):
ITM2B, ZNF79, RAI14, ARSD, PIGH, ZYX, ZNHIT2, IPO9, IL16, ZNHIT6, KLHDC8A, ZSCAN12, CACNB2, PNLIPRP1, IGF1R, TOX4, KCNJ12, PTPN21, ZSCAN16, KIF18B, ZNF783, PLIN3, BAHCC1, SMYD3
